Organism: Homo sapiens
Source: Enrichr library L1000 Kinase and GPCR Perturbations
Set type: genes differentially expressed after knockdown, knockout, mutation or overexpression of the named gene
Resource: https://clue.io/

Up-regulated or higher (300):
AAK1, ABCA7, ABHD6, ABL2, ACOT11, ADAM18, ADAM5, ADAMTS20, ADCYAP1R1, AFF2, AGO4, AGTR2, AKAP8L, AKIRIN2-AS1, ANKMY1, AP4E1, AP5Z1, APBA3, ASB4, ASCL2, ASIC3, ATXN7L1, B3GALT5, BAIAP2L2, BMP8B,
BTBD18, BTRC, C3orf36, CABP5, CACNA1G, CACTIN, CALCR, CCDC57, CCL25, CDH20, CDK20, CDKN2A-AS1, CEP41, CFAP68, CFAP74, CHD2, CHRNB4, CHST5, CKMT2, CNOT4, COPE, CRHR2, CTAGE1, CYLC1, CYLC2,
CYP2U1, DDX21, DELEC1, DGCR5, DIAPH2-AS1, DLGAP2, DMPK, DNAAF8, DOCK6, DPP6, DPYSL4, DRD3, EDA, EDRF1, EEF1A2, EFCAB6, EPB41L5, EPHA5, EPM2A, EPOR, ERC1, ERMAP, ESRRB, FAM135A, FAM204A,
FBXO22, FCRL2, FOXN3-AS2, FRAS1, FSCN2, FZR1, GABRA4, GABRG3, GABRQ, GAD2, GARNL3, GCM1, GDNF, GFOD1, GFRA2, GH2, GMEB2, GNAT3, GNRHR, GOLGA6A, GOLGA8G, GPATCH4, GRIN2B, GRM7, GYPE,
HCG4B, HCN4, HCRT, HEPH, HERC4, HES2, HEXA-AS1, HLX, HPS1, HR44, HRH4, HTT, IFNA1, IFNA10, IGSF9B, IL23A, INTS15, IQCE, IRS4, ITGB1, JMJD6, KDM4A, KLHL18, KLHL25, KLHL35,
KLK15, KLRA1P, KRT19P2, KRTAP4-7, KXD1, LATS1, LCOR, LINC00837, LINC01558, LOC100093698, LOC100127886, LOC100130331, LOC100131298, LOC100287483, LOC51145, LOC646934, LPCAT3, MAGEB3, MAPK11, MAPK8IP3, MAST1, MC3R, MC5R, MCF2, MIER2,
MINDY2, MORC1, MROH9, MSH4, MTMR7, MTNAP1, MTNR1A, MTO1, MTRF1L, N4BP2L2-IT2, NECTIN1, NEUROG3, NFRKB, NOX3, NPBWR2, NPFF, NPHP1, NPHP4, NPVF, NPY2R, NSUN7, OPRK1, OPRM1, OR1E1, OR2B2,
OR2C1, OR2W1, OR7A10, OR7E19P, OSBPL2, OSGIN2, P2RY1, PCDH11Y, PCDHB6, PCDHB8, PCDHGA11, PDAP1, PDE4C, PEX16, PHLDA3, PIGQ, PITPNM3, PKDREJ, PLA2R1, PLEKHG3, PLSCR2, PMS2P4, POU1F1, POU4F2, PPBPP2,
PPP2R5B, PRDM9, PRDX2, PRO2012, PRO2964, PSORS1C1, RAB9BP1, RALGDS, RARS2, RAVER2, RBM26, RBM34, RBMXL2, RBMY2FP, RGS6, RIOK2, RNF126P1, RNF17, RNF2, RNF6, RPA4, RPL7, RPS13, RPS28, RPS2P45,
RREB1, RRH, SBNO1, SCAND2P, SCN4A, SIRT4, SIRT7, SLC12A4, SLC25A30, SLC25A42, SLC38A7, SLC49A3, SLC5A7, SLC67A2, SLC6A11, SMAD5-AS1, SMG6, SP4, SPACA1, SPAM1, TAL1, TAS2R14, TAS2R4, TAS2R7, TBR1,
TCL6, TEX12, TEX41, THAP4, THPO, TLL2, TMEM143, TMEM74B, TNNI3K, TPT1, TRAPPC3, TRIM10, TRMT44, TRPC3, TRPC5, TSBP1, TTC21B, TTC22, TTLL5, UBC, UBE2I, UBE2O, UBQLN3, UBTD1, UBXN1,
UNC5C, USH2A, USP12, USP29, USP7, VENTXP1, VPS11, VPS13C, WRNIP1, ZBTB33, ZC3H15, ZFYVE21, ZFYVE9, ZNF154, ZNF234, ZNF235, ZNF263, ZNF3, ZNF442, ZNF460, ZNF471, ZNF695, ZNF75D, ZSCAN32, ZXDB

Down-regulated or lower (300):
PRR3, IFT56, DOCK5, EEF1A1, NT5M, POLR2D, NCBP1, TIMM9, CD6, GGCX, ATF2, AURKA, KCNJ5, OR1F2P, EXOSC2, GIT2, TMEM238L, SLC8A1, NCAPH2, HSPB1, SLC25A21, KIAA0586, RBMS2, LOC730227, CDC14A,
AKR7A2, KIF4A, NRAS, CDC25C, WDCP, PHF2, TOP2A, P2RX7, RFC4, NR2F6, TBX6, MARK2, PRMT2, RACGAP1, ARL3, ASMT, CADM3, RPS6, CD300C, TEX13B, ICE2, ROS1, BTBD3, TNS2, CGREF1,
CENPA, HLTF, DSTNP2, CCL2, WFDC8, COQ3, TRIM3, RSPH14, RARB, PUM2, CENPO, POP4, CENPN, NCAPG, TSPAN4, AMELY, MOB1A, RCAN1, SRBD1, CRYGC, APOC4, GRAP2, PNP, SLC6A7, PSME4,
TTC38, WDR25, TIAM1, MRPS16, PDPR, PSIP1, S100A13, OPRL1, BAG3, SEC23IP, SPTLC3, TNK2, KCNK15, RBBP9, GET1, ABCE1, L2HGDH, PSME3IP1, TM7SF3, PARP2, DCTD, PNLIP, WDR5B, BBS10, SEMA4G,
KIAA0509, METRN, TTK, POLR2I, HRH2, ST3GAL2, SLC35H1, STAG1, CCNB2, TRAIP, RPL19, TGOLN2, RPS10, WWTR1, KIF2C, TMCO6, SCRG1, TADA2A, PLK4, MTNR1B, BUB3, PTGES3, PIDD1, SPDEF, PRODH2,
DSN1, CYP2R1, ASIP, ITGB3, KNTC1, TUBA1C, SPC25, ACTR6, OSM, GLRB, RFC1, HNF1A, WDR3, RRP7A, SOCS3, ATAD5, ATXN3, KIF15, PIK3R5, CAMKK2, CWF19L1, INE1, BICC1, IL27RA, TCP11L1,
GABRR2, SUV39H1, SIGLEC7, TEDAR, SOX10, SORT1, UBE2N, RPS18, PGAP2, PGRMC1, MRPL12, RPL41, CIAO1, POLQ, STMN1, PCNP, SEC22A, LUZP4, AARSD1, RSU1, SRR, HAT1, PDLIM5, NIPAL3, THTPA,
STAU2, EHMT2, HAUS5, ABCC8, CEMP1, SCTR, KAT8, MPHOSPH9, CD68, GPD2, GCAT, RPN1, FGF16, RASSF9, FAM216A, GLI3, LSM5, TMEM121, REG1CP, DHX57, SENP5, NTAQ1, TOR1AIP1, NUP85, CDH19,
YIF1B, PDE6A, CGGBP1, C2CD2L, GAPDH, CACNA2D1, KIF18B, OSGEPL1, PSME3, HAAO, PSME1, CMKLR1, MTHFR, C2orf72, GVINP1, ZNF280B, ERCC4, AMOT, MRPS18B, NFX1, PUF60, DZIP3, OCLM, ANXA7, CHAF1B,
MDC1, SRSF7, AAR2, CCHCR1, STX7, CCNB1, RDH8, CASP2, TTC31, CCDC134, CENPI, C2CD5, ABHD10, MTAP, LANCL1, MIF, RPL23A, HFE, ERBB3, RAD51, TACC3, IFT81, SSR1, UBE2NL, PDS5A,
EMILIN2, GPN3, LAMA4, SRSF3, GCFC2, CARD10, ZNF239, ZMYM4, SCAMP1, MTHFD2, SLC35A1, TEX10, HUWE1, SNRPC, HJURP, TFAP4, TBC1D29P, BUB1, NEIL3, SEMA3B, PATZ1, MYCBP, HLA-DOA, IAPP, DARS2,
PRORP, SPCS3, CSE1L, PSMC3IP, GPSM2, MKI67, PIK3R4, NEK2, LOC441601, G3BP1, PCNA, YME1L1, FGF6, ANGEL1, DLX6, LOC100131532, MCFD2, EXO1, TMED10, S100B, NSL1, TNFSF8, IRF2, NHLRC2, CDCA8

Gene list: ERBB3 knockdown 96h MCF7
